Organism: Homo sapiens
Source: Harmonizome dataset LINCS L1000 CMAP Chemical Perturbation Consensus Signatures
Set type: small molecule perturbation
Association: gene-small molecule associations by differential expression of gene following small molecule perturbation
Measurement: gene expression by L1000 assay

Increased expression (57):
FBXO11, MYH3, MEF2C, LDB1, IGHMBP2, AMPD3, S1PR1, DLK1, PTGS2, PHOX2A, ACTN2, HSPA1L, FHIT, USP36, FST, DHRS7, C1orf50, PLSCR3, RLN2, SLITRK3, NCALD, TRIM24, APH1B, MYOZ1, BTN3A1,
CEP57, NUDT13, ACSM3, WDR33, SIRT5, KLHL41, ZSCAN16, TLE1, ZKSCAN4, ZSCAN12, SIRAL2, CAMK1G, TTN, PEX14, FTH1, MYL11, PANK4, ST7, FGF14, C1orf105, MAGEA8, CACNA2D2, ITPKB, TRIM68, PARP8,
DEFB126, TNNI1, RAMP1, LIMS1, ALPK3, GLT8D1, ACSL3

Decreased expression (53):
- FRS2 (fibroblast growth factor receptor substrate 2)
- WASHC4 (WASH complex subunit 4)
- SRC (SRC proto-oncogene, non-receptor tyrosine kinase)
- FSD1 (fibronectin type III and SPRY domain containing 1)
- PRDM4 (PR/SET domain 4)
- CHEK1 (checkpoint kinase 1)
- PCYT1A (phosphate cytidylyltransferase 1A, choline)
- ANKLE2 (ankyrin repeat and LEM domain containing 2)
- ID4 (inhibitor of DNA binding 4)
- PAICS (phosphoribosylaminoimidazole carboxylase and phosphoribosylaminoimidazolesuccinocarboxamide synthase)
- SLC10A2 (solute carrier family 10 member 2)
- ACTB (actin beta)
- IPO8 (importin 8)
- RPS5 (ribosomal protein S5)
- GDAP1L1 (ganglioside induced differentiation associated protein 1 like 1)
- GCK (glucokinase)
- SLC67A1-AS (SLC67A1 antisense RNA)
- GNB3 (G protein subunit beta 3)
- MYO15B (myosin XVB)
- CDHR5 (cadherin related family member 5)
- GABRD (gamma-aminobutyric acid type A receptor subunit delta)
- HP1BP3 (heterochromatin protein 1 binding protein 3)
- GLE1 (GLE1 RNA export mediator)
- GTF2I (general transcription factor IIi)
- FAIM (Fas apoptotic inhibitory molecule)
- ZNF428 (zinc finger protein 428)
- VEZT (vezatin, adherens junctions transmembrane protein)
- SART3 (spliceosome associated factor 3, U4/U6 recycling protein)
- NDST2 (N-deacetylase and N-sulfotransferase 2)
- CLPTM1 (CLPTM1 regulator of GABA type A receptor forward trafficking)
- SLC22A2 (solute carrier family 22 member 2)
- PHEX (phosphate regulating endopeptidase X-linked)
- SLC1A3 (solute carrier family 1 member 3)
- MAP3K2 (mitogen-activated protein kinase kinase kinase 2)
- LGALS2 (galectin 2)
- CARD14 (caspase recruitment domain family member 14)
- STAT5B (signal transducer and activator of transcription 5B)
- ANKFY1 (ankyrin repeat and FYVE domain containing 1)
- KCNE2 (potassium voltage-gated channel subfamily E regulatory subunit 2)
- TCF7L2 (transcription factor 7 like 2)
- SNRPA (small nuclear ribonucleoprotein polypeptide A)
- IL17RA (interleukin 17 receptor A)
- GET3 (guided entry of tail-anchored proteins factor 3, ATPase)
- RPL27A (ribosomal protein L27a)
- CDK5RAP2 (CDK5 regulatory subunit associated protein 2)
- KLHDC8A (kelch domain containing 8A)
- RASSF9 (Ras association domain family member 9)
- TUBB2A (tubulin beta 2A class IIa)
- CHPT1 (choline phosphotransferase 1)
- PAFAH1B3 (platelet activating factor acetylhydrolase 1b catalytic subunit 3)
- UBA6 (ubiquitin like modifier activating enzyme 6)
- MCC (MCC regulator of Wnt signaling pathway)
- FARSA (phenylalanyl-tRNA synthetase subunit alpha)

Gene set: BRD-K28641265
